# AA-56-KV80_1uM

Organism: Homo sapiens
Source: Harmonizome dataset NIBR DRUG-seq U2OS MoA Box Gene Expression Profiles
Set type: drug perturbation
Association: gene-drug perturbation associations by differential expression of gene following drug perturbation
Measurement: gene expression by RNA-seq

Dose=1uM, Almorexant, Orexin OX-1 Antagonists;Orexin OX-2 Antagonists targeting HCRTR1, HCRTR2 (Novartis, 23727689)

Decreased expression (2):
PTDSS2, SH2B3

Link: https://pubchem.ncbi.nlm.nih.gov/compound/23727689
